CPC008 HEPG2 6H-ncgc00180994-01-10.0
Homo sapiens, Enrichr library LINCS L1000 Chem Pert

Set type: genes differentially expressed after treatment with a drug or compound
Resource: https://clue.io/

Up-regulated or higher (50):
ABCA5 ACTL7B AFF1 APMAP AQP1 ARHGAP19 ARHGAP22 ARL6IP1 ATAD2 ATP11A ATP2B3 ATXN2L BCLAF1 C11orf71 CACNG4 CACNG5 CARMIL1 CCDC59 CDC14B CHCHD7 CHD8 CLN8 COLQ CREB1 FAM153A
GUF1 HNRNPA3 HOMER2 HUNK IER3IP1 JPT2 KCND3 LAP3 LMX1B NABP1 NALF2 NOX4 NPHP4 NPY OGT PARP2 PGGT1B PRCP SLC5A6 ST8SIA3 TAF1A TBC1D31 TCF12 UTP14A WWC2

Down-regulated or lower (20):
- ARID4B (AT-rich interaction domain 4B)
- ARIH2 (ariadne RBR E3 ubiquitin protein ligase 2)
- ATXN7L1 (ataxin 7 like 1)
- BBS7 (Bardet-Biedl syndrome 7)
- CASP10 (caspase 10)
- CCND3 (cyclin D3)
- COMMD8 (COMM domain containing 8)
- COQ8A (coenzyme Q8A)
- CRY2 (cryptochrome circadian regulator 2)
- DAG1 (dystroglycan 1)
- DCAF16 (DDB1 and CUL4 associated factor 16)
- DHRS2 (dehydrogenase/reductase 2)
- GABRA6 (gamma-aminobutyric acid type A receptor subunit alpha6)
- GINS3 (GINS complex subunit 3)
- GNPDA1 (glucosamine-6-phosphate deaminase 1)
- GOSR2 (golgi SNAP receptor complex member 2)
- HNRNPL (heterogeneous nuclear ribonucleoprotein L)
- RNPS1 (RNA binding protein with serine rich domain 1)
- TMCO1 (transmembrane and coiled-coil domains 1)
- ZXDB (zinc finger X-linked duplicated B)
